Silenced gene: ACSM5
Species: Homo sapiens
Database: CM4AI KOLF21J CRISPRi Gene Perturbation Atlas, Harmonizome

Up-regulated genes (221):
ERCC5 CYP2C18 DBF4 WEE1 SIGLEC9 RHOV TMEM215 SLC5A7 TMEM217 C11orf42 MUSK RRH EMP1 OR2L2 ZNF384 TMEM225B SECISBP2L PRORP C19orf67 ZNF503 APOL6 SPEM1 SVOP PNMA5 MS4A4A
SGCG TMEM151A FOXRED1 LY6S KCNA7 TRPA1 AP2A1 UBOX5 LEPROTL1 PLCD4 CLEC12A GPR179 RSPH4A NEUROD1 S100A3 HTR6 CDH22 ATP8A2 NXPH4 CLCNKB TFAP2A CHRNA6 RPL39 FBXO28 DAPP1
IZUMO4 STEAP4 RBM24 ARSH RGS21 MBD4 CHAD C11orf16 NOMO3 ANXA8 ATP5PF OVGP1 NT5DC4 C4orf50 UBA7 GUCY2F ALG2 ANKRD53 MAP3K2 ZNF705B SLFN12L GLUD2 GALR2 TNR ERAS
TRIM50 P2RX6 KCNV2 TXN EIF4E1B MAP6D1 IL22RA1 ARPC3 MMP3 TTC9B NANOGNB SHOX2 INSIG2 FAM186A EDAR CREB5 GOLGA6L2 HTD2 NOTCH2NLB RASGRF1 GCOM1 CARD6 HS3ST6 VPREB3 LYNX1
SF3A3 MYLK2 IL31RA GOLGA8K ZSWIM5 SLC38A3 GRP SLC13A1 SRL AMN ZHX2 DHRS7C ROM1 ZC3H8 GOLGA2 WDR4 EXOC3L4 OSTN PDE10A SLC26A1 OR10G3 ZNRF2 TMOD4 FBXO10 MGARP
LRRC25 TBX1 LRRC24 MS4A12 LRRC71 KLHL6 IHO1 SLC9A3 TLX2 AIPL1 KCNJ12 PTPRD ATP13A5 DCAF8L2 CCDC70 HTR1B MRTFA LPIN3 CIMIP2C GPR83 UPB1 SLC39A2 GCKR SPINK6 C1orf162
PGR CYP26B1 RASD1 SEL1L2 GSK3B PLGLB1 SPMIP7 KCNC2 IL5 SFT2D2 TNNI3K MYO1A PDE6A STOML1 LIPJ ADAM12 TRAM1L1 ITGAL UPK1B SIGLEC5 TMEM179 MKRN3 ABCB11 GOLGA6L10 BAIAP3
PROKR2 P2RX3 CLCA2 UCP1 SPOCK2 SLC22A7 TAMALIN CHTF8 AMDHD1 TBPL2 XRCC3 TRIM72 CD300A PIK3CB IL33 BHLHA9 RNF148 TOMM7 ITIH6 FMC1 ENKUR CLEC18B ETFA SERPINA10 TOPAZ1
GBP6 NPTXR GLT6D1 SPINK4 PPY HCAR1 EBF2 RPS21 JAG2 RASL10A SLITRK1 RGS22 RBBP8NL EXOC3L1 C4orf17 IL2RA CCT3 ZNF593OS SMIM42 RAB11FIP5 PSAPL1
